# CPC001 PC3 24H-strophanthidin-10.0

Organism: Homo sapiens
Source: Enrichr library LINCS L1000 Chem Pert
Set type: genes differentially expressed after treatment with a drug or compound
Resource: https://clue.io/

Up-regulated or higher (110):
- SYK (spleen associated tyrosine kinase)
- DYNC1LI1 (dynein cytoplasmic 1 light intermediate chain 1)
- ATP11A (ATPase phospholipid transporting 11A)
- GRM5 (glutamate metabotropic receptor 5)
- RNGTT (RNA guanylyltransferase and 5'-phosphatase)
- ARHGAP35 (Rho GTPase activating protein 35)
- CLDN7 (claudin 7)
- ARID5B (AT-rich interaction domain 5B)
- CHMP1B (charged multivesicular body protein 1B)
- GULP1 (GULP PTB domain containing engulfment adaptor 1)
- RAD50 (RAD50 double strand break repair protein)
- TAF4 (TATA-box binding protein associated factor 4)
- RPAIN (RPA interacting protein)
- CEP85 (centrosomal protein 85)
- UBQLN2 (ubiquilin 2)
- DHTKD1 (dehydrogenase E1 and transketolase domain containing 1)
- NARS2 (asparaginyl-tRNA synthetase 2, mitochondrial)
- RAD51C (RAD51 paralog C)
- TGFB2 (transforming growth factor beta 2)
- PTPN21 (protein tyrosine phosphatase non-receptor type 21)
- CASP10 (caspase 10)
- NOX5 (NADPH oxidase 5)
- REG1CP (regenerating family member 1 gamma, pseudogene)
- PPP2R5C (protein phosphatase 2 regulatory subunit B'gamma)
- HNF4G (hepatocyte nuclear factor 4 gamma)
- NOS3 (nitric oxide synthase 3)
- RPL3 (ribosomal protein L3)
- AQP1 (aquaporin 1 (Colton blood group))
- PPP1R17 (protein phosphatase 1 regulatory subunit 17)
- PKP1 (plakophilin 1)
- DSG2 (desmoglein 2)
- CAPN10 (calpain 10)
- NABP1 (nucleic acid binding protein 1)
- EMC7 (ER membrane protein complex subunit 7)
- COL6A1 (collagen type VI alpha 1 chain)
- FRY (FRY microtubule binding protein)
- CTDP1 (CTD phosphatase 1)
- EN1 (engrailed homeobox 1)
- JPT2 (Jupiter microtubule associated homolog 2)
- DPM2 (dolichyl-phosphate mannosyltransferase subunit 2, regulatory)
- PKP3 (plakophilin 3)
- CEP104 (centrosomal protein 104)
- GZMA (granzyme A)
- LAP3 (leucine aminopeptidase 3)
- HIPK3 (homeodomain interacting protein kinase 3)
- PSMA2 (proteasome 20S subunit alpha 2)
- CERS4 (ceramide synthase 4)
- ARMC1 (armadillo repeat containing 1)
- CCND2 (cyclin D2)
- ZNF107 (zinc finger protein 107)
- GOLGA1 (golgin A1)
- KIRREL1 (kirre like nephrin family adhesion molecule 1)
- DLAT (dihydrolipoamide S-acetyltransferase)
- CDKN1B (cyclin dependent kinase inhibitor 1B)
- SMYD3 (SET and MYND domain containing 3)
- POLR1C (RNA polymerase I and III subunit C)
- TBXA2R (thromboxane A2 receptor)
- HAVCR1 (hepatitis A virus cellular receptor 1)
- ZNF91 (zinc finger protein 91)
- GRIN2A (glutamate ionotropic receptor NMDA type subunit 2A)
- POU5F1P4 (POU class 5 homeobox 1 pseudogene 4)
- EGF (epidermal growth factor)
- CAV2 (caveolin 2)
- ESR1 (estrogen receptor 1)
- CHD8 (chromodomain helicase DNA binding protein 8)
- CACNG5 (calcium voltage-gated channel auxiliary subunit gamma 5)
- PRCP (prolylcarboxypeptidase)
- RPL28 (ribosomal protein L28)
- TPI1 (triosephosphate isomerase 1)
- DNAAF2 (dynein axonemal assembly factor 2)
- ZNF512B (zinc finger protein 512B)
- CYP51A1 (cytochrome P450 family 51 subfamily A member 1)
- ACAP1 (ArfGAP with coiled-coil, ankyrin repeat and PH domains 1)
- PCYOX1L (prenylcysteine oxidase 1 like)
- CETN1 (centrin 1)
- HEMK1 (HemK methyltransferase 1, mitochondrial release factors N(5)-glutamine)
- EDA (ectodysplasin A)
- NPR2 (natriuretic peptide receptor 2)
- DTNA (dystrobrevin alpha)
- H2AC11 (H2A clustered histone 11)
- ATP5F1D (ATP synthase F1 subunit delta)
- CCDC59 (coiled-coil domain containing 59)
- CPEB3 (cytoplasmic polyadenylation element binding protein 3)
- UBE2C (ubiquitin conjugating enzyme E2 C)
- NPTN (neuroplastin)
- CLIP1 (CAP-Gly domain containing linker protein 1)
- CDC42 (cell division cycle 42)
- PSIP1 (PC4 and SRSF1 interacting protein 1)
- SLC35A1 (solute carrier family 35 member A1)
- ATP5MJ (ATP synthase membrane subunit j)
- ARHGAP33 (Rho GTPase activating protein 33)
- PPIL2 (peptidylprolyl isomerase like 2)
- NOX4 (NADPH oxidase 4)
- AMDHD2 (amidohydrolase domain containing 2)
- APOOL (apolipoprotein O like)
- APOE (apolipoprotein E)
- PHKB (phosphorylase kinase regulatory subunit beta)
- HCK (HCK proto-oncogene, Src family tyrosine kinase)
- ERAP1 (endoplasmic reticulum aminopeptidase 1)
- GPR107 (G protein-coupled receptor 107)
- TPGS2 (tubulin polyglutamylase complex subunit 2)
- LINC00588 (long independently transcribed non-coding RNA 588)
- CALD1 (caldesmon 1)
- TAF1A (TATA-box binding protein associated factor, RNA polymerase I subunit A)
- APOA1 (apolipoprotein A1)
- AASS (aminoadipate-semialdehyde synthase)
- NPTX1 (neuronal pentraxin 1)
- PWP1 (PWP1 homolog, endonuclein)
- C11orf71 (chromosome 11 open reading frame 71)
- PCNX1 (pecanex 1)

Down-regulated or lower (75):
- ABHD6 (abhydrolase domain containing 6, acylglycerol lipase)
- ADAM20 (ADAM metallopeptidase domain 20)
- ADAMTS9 (ADAM metallopeptidase with thrombospondin type 1 motif 9)
- ADCK2 (aarF domain containing kinase 2)
- ALDH9A1 (aldehyde dehydrogenase 9 family member A1)
- ALDOA (aldolase, fructose-bisphosphate A)
- AMACR (alpha-methylacyl-CoA racemase)
- ANAPC5 (anaphase promoting complex subunit 5)
- APEH (acylaminoacyl-peptide hydrolase)
- APRT (adenine phosphoribosyltransferase)
- ARPC2 (actin related protein 2/3 complex subunit 2)
- ARSD (arylsulfatase D)
- ATXN7L1 (ataxin 7 like 1)
- B3GALT1 (beta-1,3-galactosyltransferase 1)
- BCAT1 (branched chain amino acid transaminase 1)
- BHLHE40 (basic helix-loop-helix family member e40)
- BIN3-IT1 (BIN3 intronic transcript 1)
- BNC2 (basonuclin zinc finger protein 2)
- C2CD2 (C2 calcium dependent domain containing 2)
- CA4 (carbonic anhydrase 4)
- CADM4 (cell adhesion molecule 4)
- CAPN3 (calpain 3)
- CCDC144A (coiled-coil domain containing 144A)
- CCDC33 (coiled-coil domain containing 33)
- CCL18 (C-C motif chemokine ligand 18)
- CD24 (CD24 molecule)
- CD84 (CD84 molecule)
- CDC14B (cell division cycle 14B)
- CDC42EP1 (CDC42 effector protein 1)
- CDK9 (cyclin dependent kinase 9)
- CFAP410 (cilia and flagella associated protein 410)
- CHD3 (chromodomain helicase DNA binding protein 3)
- CHIC2 (cysteine rich hydrophobic domain 2)
- CLEC1B (C-type lectin domain family 1 member B)
- CNOT4 (CCR4-NOT transcription complex subunit 4)
- COIL (coilin)
- COPB2 (coat protein complex I subunit beta 2)
- CREB1 (cAMP responsive element binding protein 1)
- CTSE (cathepsin E)
- DCP1A (decapping mRNA 1A)
- DENND3 (DENN domain containing 3)
- DHX9 (DExH-box helicase 9)
- DIO3 (iodothyronine deiodinase 3)
- ENPP1 (ectonucleotide pyrophosphatase/phosphodiesterase 1)
- ERLIN2 (ER lipid raft associated 2)
- EVA1B (eva-1 homolog B)
- EVX1 (even-skipped homeobox 1)
- FBXO11 (F-box protein 11)
- FBXO38 (F-box protein 38)
- FERMT2 (FERM domain containing kindlin 2)
- FOXK2 (forkhead box K2)
- FZD1 (frizzled class receptor 1)
- GABRR2 (gamma-aminobutyric acid type A receptor subunit rho2)
- GAR1 (GAR1 ribonucleoprotein)
- H2BC8 (H2B clustered histone 8)
- HAND2 (heart and neural crest derivatives expressed 2)
- HBQ1 (hemoglobin subunit theta 1)
- HDAC6 (histone deacetylase 6)
- HFE (homeostatic iron regulator)
- HOXD11 (homeobox D11)
- KIF14 (kinesin family member 14)
- LYRM1 (LYR motif containing 1)
- MAPKAPK2 (MAPK activated protein kinase 2)
- MTHFD2 (methylenetetrahydrofolate dehydrogenase (NADP+ dependent) 2, methenyltetrahydrofolate cyclohydrolase)
- NOC2L (NOC2 like nucleolar associated transcriptional repressor)
- NPEPL1 (aminopeptidase like 1)
- PFKL (phosphofructokinase, liver type)
- PIK3C2B (phosphatidylinositol-4-phosphate 3-kinase catalytic subunit type 2 beta)
- PIK3R4 (phosphoinositide-3-kinase regulatory subunit 4)
- PLS1 (plastin 1)
- RUVBL1 (RuvB like AAA ATPase 1)
- SKIC2 (SKI2 subunit of superkiller complex)
- STAT5B (signal transducer and activator of transcription 5B)
- TAT (tyrosine aminotransferase)
- TMCO1 (transmembrane and coiled-coil domains 1)
